Hydrocortisone-56 mg/kg in Corn Oil-Rat-Liver-1d
Rattus norvegicus, Enrichr library DrugMatrix

Set type: genes differentially expressed in rat or human cells and tissues after a compound
Resource: https://ntp.niehs.nih.gov/drugmatrix/

Up-regulated or higher (303):
A2m Aadat Abat Abhd14b Abtb2 Acadvl Adhfe1 Adi1 Adora3 Agt Ahcy Ak2 Akap4 Alb Aldh3a2 Anpep Apoa1 Apoa5 Apol9a Arf4 Arhgef19 As3mt Ascc3 Tat Atp5f1a
Atp5f1c Atp5f1d Atp5mc1 Atp5mc3 Atp5mf Atp5pb Baat Babam2 Bag3 Banf1 Bckdhb Bri3 C13h1orf115 C17h6orf62-ps1 C18h18orf32 C1h19orf12 C1qc C3 C4bpa Ccl22 Cd1d1 Cd302 Cdc50a Cdh1 Cdo1
Cebpa Cert1 Chpt1 Cideb Clp1 Clu Cmpk1 Cmtr1 Cnp Comt Copa Cox7b Cp Cpd Cpt1a Cth Cxcl10 Cxxc5 Cycs Cyp17a1 Cyp8b1 Dars1 Ddx6 Dgat2 Dio1
Dmgdh Uox Dusp2 Echs1 Eci3 Eif5 Emc3 Ethe1 F10 F5 Fbp1 Fetub Fkbp11 Fmo3 Fndc3b Ftcd Furin G6pc1 Gc Gchfr Gemin6 Gldc Glod5 Gls2 Glul
Glyatl2 Gmppa Gne Gnmt Grpel1 Gsap Gys2 Hacl1 Hadh Hal Hand1 Havcr1 Helz2 Herpud1 Hmga2 Hp Hrg Hsd17b12 Hsd17b6 HSD3B Hspa5 Hspa8 Icam1 Ifit1 Ifit3
Inhbe Irf7 Irf9 Isca2 Itih4 Ivd Jade1 Kcna2 Kdelr1 Kdelr2 Khk Klf15 Kynu Lcat Ldhal1 Lgals3bp Lman1 LOC100910973 LOC120101643 LOC679725 LOC685548 Manf Map2k5 Map3k12 Mat1a
Mcee Mdh1 Mdh2 Mfsd2a Mgat1 Mgat3 Mrpl30 Mrps12 Mrps5 Mst1 Mtch2 Mxd4 Myo1b Ndufa3 Ndufa5 Ndufb11 Ndufb5 Ndufb8 Ndufs2 Ndufs7 Nlgn2 Nme2 Nptxr Nr1i2 Nrbp2
Nupr1 Oaf Oas1k Oasl Orm1 Os9 Pabir1 Pah Park7 Parp9 Pcca Pck1 Pecr Perp Pfkfb1 Plac8 Plbd2 Plpp3 Pnpla2 Popdc2 Ppa1 Ppp2r5e Proc Prodh1 Prodh2
Psma6 Psmd2 Ptgis Ptpn11 Pts Pttg1ip Qprt Rab5if Rarres2 Rcl1 Rdh16 Reep6 Retreg1 Rfx7 Rnase4 Rnf10 Rnf114 Rpl10 Rpl12 Rpl29 Rpl32 Rpl6 Rps10 Rps11 Rps19
Rps20 Rps3a Rps6 Rrbp1 Rsad2 Samd9 Sar1b Scp2 Sdhb Sdhd Sds Sec11a Sec23b Selenof Selenop Selenow Sephs2 Serp1 Serpina11 Serpina3c Serpina3m Serpina3n Serpind1 Serping1 Sert1
Shfl Shisa5 Slc22a18 Slc25a10 Slc25a25 Slc25a3 Slc2a2 Slc2a5 Slc37a4 Slc38a4 Slc40a1 Slc6a12 Smco4 Smim14 Snw1 Sp110 Srrm2 Stat1 Stat2 Stat3 Sts Sult1a1 Sult1e1 Sult2a1 Tacr1
Taldo1 Tbca Tgoln2 Thada Timm10 Tmed2 Tmem14c Tmem176a Tmem214 Tmem38b Tnfsf12 Tns1 Tob2 Tsc22d1 Tspan31 Tubb4b Txn1 Ube2b Ube2l6 Ubl3 Uqcrc2 Uqcrh Usp18 Vkorc1 Vtn
Wbp2 Zeb1 Zfhx4

Down-regulated or lower (297):
Apoa2, Use1, Acsl3, Shmt2, Nfe2l2, Acadl, Tmem223, Bola1, Pgrmc1, LOC302085, Cyp3a18, Psmb3, Gclc, Rheb, Gstt3, Gbe1, Acsl1, Rab11a, Btf3, Cyp2a2, Hmgcr, Rbis, Rps15, Cd14, Psme4,
Retsat, Cela1, Rbp1, Ctsc, Pyroxd2, Apcs, Nek7, Mpnd, Hnrnpk, Adtrp, Tmed7, Itpa, Fcgrt, Fads2, Eif2s1, Gck, Cyp3a23-3a1, UGT1A6, Tsku, Cavin3, Akr1a1, Akr7a3, Cstb, RGD1565157, Flna,
Cpn1, Crot, Fth1, Id3, Rnf128, Stbd1, Psmg1, Nr0b2, Slc27a2, Lgals8, Pxmp2, Gclm, Otc, Insyn1, Cd74, Fabp1, Pacc1, Canx, Xylb, Mlycd, Adh1c, Ctsh, RT1-Da, Rpsa, Cpq,
Pon1, Ddx27, Apoe, Rmnd5a, Nedd4, Psmc1, Asgr2, Psme1, Ebp, Tuba1b, Papss2, Ccl6, Hmgcs1, Prph, Cyp2e1, Rbm8a, Rack1, Cfi, Pdia5, RGD1565889, Pgap6, Rps8, Dynlt3, Ei24, Acox1,
Urah, Acox2, Nit2, Bsg, Txndc15, Hmgn1, Ephx1, Eif4g2, Grhpr, Tgm2, Itih3, Rhoa, Pklr, Pmvk, Me1, Ugp2, Secisbp2l, Sigmar1, Sccpdh, Samm50, Lipc, Rpl39, Zfp36l1, Tmem254, Tst,
Enpep, Fbxw5, Hprt1, SULT1C1, Dnase1l3, Anp32a, Mtarc2, Slc10a1, Ppdpf, Rrp7a, Bmal1, Inpp5b, Pccb, Ddc, Snrnp25, Slc19a2, Copb2, Slc22a1, Anapc11, Tprg1l, Tbce, Eef2, Irf2bpl, Gsta2, Hsd17b2,
C9, Csad, Pon2, Sub1, Apoc1, Abcc2, Mtarc1, Dus1l, Rps17, Cnn3, Alad, Slc16a1, Pxmp4, Abca8a, Nsdhl, Ltap1, Prdx1, Ap2m1, Cops4, Cd8b, Serpina10, Naxe, Cyb5a, Fmo5, Amacr,
Asic3, Itm2c, Klkb1, Psma4, Gars1, Ang, Crym, Fabp7, Hao2, Tpt1, Ugdh, Nudt4, Osgin1, Echdc1, Fahd2a, Ces1e, Nrep, Cyp2c22, Creg1, Gstm1, Gsta3, Mvd, RGD1564906, Idi1, Srsf11, Psmc2,
Abcb11, Msmo1, Slco1a1, Slc22a7, Nme3, Ces1c, Aox1, Lrpprc, Psmb7, Rpl10a, Acss2, Tmed9, CES5, Marchf6, Cpb2, Stac3, RGD1561181, Rexo2, Mpc1, Dstn, Fads1, Asgr1, Spp2, Cyp51, Urod,
Cmbl, Reln, Ibsp, Lamp2, Fcna, Avpr1a, Mif, Upb1, Rdh11, Akr1d1, Usp14, Cyp2c11, Adh4, Pgrmc2, Bzw1, Mrpl18, Cept1, Pigr, Acaa2, Mvk, Slc25a20, Nedd4l, Fdft1, Pkdcc, Cyp2c6,
Papolb, Xpo7, Erp29, Ca3, Cd63, Ran, Il1rap, Ugt2b15, Insig2, Jtb, Decr1, Macroh2a1, Tyrobp, Ifngr1, Rpl23, Aif1, Stmp1, Tmem97, Srd5a1, Mgst1, Sc5d, Ccdc80, Gk, Pemt, Rida,
Hacd2, Prkd3, Sod1, Acsl4, Tcp1, Gspt1, Kmo, Sparc, Cr1l, Notch2, Dram2, Atp6ap2, Gadd45a, Acly, H1f0, Rbbp7, Lamtor1, Pnrc1, Nedd8, Clpx, Atp5mc2
